Set: Genes Down-Regulated In Pizotifen Treated STHdhQ111 Vs Control GSE129143
Species: Mus musculus
Database: Enrichr library HDSigDB Mouse 2021
Study: GSE129143
Set type: gene signatures collected for Huntington's disease research
Resource: https://www.hdinhd.org/

Genes (857):
A4galt, Aak1, Aatk, Abca2, Abca9, Abcd1, Abhd14b, Abl1, Ablim1, Acaa2, Acacb, Acad11, Acad12, Acadm, Acads, Acadsb, Acadvl, Acvr1b, Adam15, Adam19, Adamts7, Adcy9, Add1, Adnp, Afap1,
Afap1l2, Agbl5, Ago1, Ago2, Agrn, Agtr2, Ahdc1, Ak3, Akap13, Aldh2, Aldh3b1, Alms1, Amer1, Amigo1, Amotl1, Angpt1, Ank3, Ankrd35, Ankrd44, Ankrd52, Ano6, Anpep, Antxr1, Aoc3, Ap2a2,
Ap2b1, Ap3m2, Apbb1, Apc2, Apcdd1, Arhgap10, Arhgap18, Arhgap19, Arhgap28, Arhgap29, Arhgap31, Arhgap35, Arhgef11, Arhgef12, Arhgef17, Arhgef19, Arhgef39, Arhgef40, Arhgef9, Arid1a, Armcx2, Arnt, Arpin, Arrb1, Arrdc4,
Asah2, Asap3, Aspm, Atf7ip, Atg14, Atg2a, Atoh8, Atp1b2, Atp2b4, Atp7a, Atp8b2, Atrnl1, Atxn1l, Bace1, Bach1, Bahcc1, Baiap2, Bbs1, Bbs12, Bbs2, Bbs9, Bbx, Bcas3, Bcat2, Bckdha,
Bckdk, Bcl2l11, Bcl2l13, Bcl9, Bcl9l, Bcorl1, Bcr, Bicra, Bmf, Bnc2, Bphl, Brd7, Brme1, Btbd2, C1qtnf1, C1qtnf12, C2cd3, Cacna1a, Cacna1g, Calcoco1, Calm3, Calml4, Camk1d, Cand2, Capn1,
Capn2, Capn5, Caskin1, Casp12, Casp2, Castor1, Cbfa2t2, Cblb, Cbx2, Cbx5, Cbx6, Cc2d1a, Ccar2, Ccdc74a, Ccdc90b, Ccnj, Cdc42ep1, Cdh17, Cdk19, Cdk2ap1rt, Cdkl3, Cdkl5, Cdkn1b, Cdon, Celf5,
Cenpp, Cep104, Cep131, Cep68, Cep89, Cep97, Cfap300, Cfhr4, Cflar, Chd3, Chd8, Chd9, Chrd, Chst12, Cib2, Cirbp, Ckap5, Clmp, Cnot1, Coa5, Cog4, Coil, Col11a1, Col1a2, Col3a1,
Col6a1, Col6a2, Colec12, Coq8a, Coq9, Cpt1a, Cpt2, Creb3l1, Creb3l2, Crkl, Crocc, Crtc1, Cry2, Crybg1, Csad, Csgalnact1, Csrnp2, Csrp1, Csrp2, Ctc1, Ctdsp1, Ctdsp2, Ctdspl, Ctif, Ctnnal1,
Ctnnbip1, Ctnnd1, Ctxn1, Cux1, Cxxc5, Cyfip1, Cyp26b1, Cyp39a1, Cyren, Dab2, Dab2ip, Dbn1, Dcaf5, Dcaf8, Dclk1, Ddah2, Ddr1, Ddx6, Dennd2a, Dennd4c, Dennd5a, Dennd5b, Dip2a, Dip2b, Dipk1a,
Dixdc1, Dlg4, Dlg5, Dnm1, Dnmbp, Dock1, Dock6, Dock7, Dok4, Dpt, Dpy19l3, Dstyk, Dync2h1, Dync2li1, Dyrk1b, Ebf1, Ech1, Egfr, Ehd2, Ehmt2, Eif4b, Eif4ebp2, Emp3, Enpep, Enpp2,
Epb41l1, Ephb3, Ephb4, Epn3, Eps15l1, Evc, Evi5l, Exoc2, Exoc3, Faap100, Fam120c, Fam168a, Fam20b, Fam219b, Fam53b, Fan1, Fbxl20, Fbxo10, Fbxo2, Fbxo31, Fbxo32, Fech, Fgd1, Fhod1, Fignl2,
Flii, Flot1, Fmnl2, Fmnl3, Fnbp1, Foxc1, Foxk1, Foxo1, Furin, Fut10, Fyco1, Fzd2, Gab1, Gal3st1, Gamt, Ganc, Gas1, Gatd1, Gdi1, Gdpd5, Gipc3, Gli2, Gli3, Glod4, Glt8d2,
Glud1, Gng7, Gnpat, Gosr1, Gpr161, Gprc5c, Gpsm1, Gpsm2, Greb1l, Gsn, Gstm2, Gstm7, Gtf2i, Gtf3c4, Gtf3c5, Gtpbp1, Hacd4, Hadha, Hadhb, Hcfc1, Hdac11, Hectd3, Hectd4, Heg1, Herc2,
Hip1, Hipk2, Hivep1, Hmbox1, Hmgxb4, Hopx, Hscb, Hspa12a, Hspg2, Htt, Hvcn1, Ica1l, Iffo1, Ifitm2, Ift122, Ift140, Igf2bp1, Inppl1, Ipo9, Iqce, Iqsec2, Irf2, Irs1, Itpkb, Ivd,
Jade2, Jak2, Jarid2, Jmjd7, Kalrn, Kank2, Kank3, Kat6a, Kat6b, Kctd17, Kctd20, Kdm2a, Kdm2b, Kdm3b, Kdm5b, Kdm5c, Kdm6b, Kdm7a, Khnyn, Kif13b, Kif14, Kif16b, Kif1b, Kiz, Klc4,
Klf3, Klf7, Klhdc10, Klhl11, Klhl20, Klhl5, Kmt2c, Knstrn, Kremen1, L3mbtl3, Lancl2, Ldb1, Lfng, Lgr4, Lhx9, Lima1, Limch1, Lix1l, Llgl1, Lmnb1, Lonp2, Loxl3, Lpar1, Lpar4, Lrch1,
Lrp1, Lrp4, Lrp6, Lrrc17, Lrrc75a, Lrrcc1, Lrrk1, Lrrk2, Lrsam1, Ltbp4, Lurap1, Lynx1, Macroh2a2, Maml2, Maml3, Man2a2, Map1a, Map3k12, Map3k3, Mapk3, Mapk8ip1, Mapkbp1, Mapre3, Marchf3, Marcks,
Marf1, Mark2, Mast3, Matn2, Mbnl3, Mbtps1, Mccc2, Mcm9, Mdc1, Meak7, Mecom, Mecp2, Med25, Megf8, Meis1, Mex3a, Mgat3, Mgst2, Mgst3, Mid1, Mideas, Mindy4, Mink1, Mllt3, Mlxip,
Mmp15, Mpdz, Mrnip, Msi2, Msl1, Mtcl2, Mttp, Mturn, Mxd1, Myl6b, Mylip, Mynn, Myo18a, Myrf, Mzf1, N4bp1, Nacc2, Nadk2, Naprt, Nav1, Ncapd2, Ncbp3, Nckap5, Ncoa1, Ncoa3,
Ncor1, Ncor2, Nde1, Ndrg3, Ndst1, Ndufs1, Nedd4, Nek4, Nek6, Nek9, Nfia, Nfic, Nfix, Nfs1, Ngly1, Nhsl2, Nipsnap2, Nisch, Nme4, Nnt, Notch1, Notch2, Nphp1, Nrp1, Nrp2,
Nsd1, Nsd2, Nudt4, Numa1, Nynrin, Olfml3, Oplah, Osbpl5, Osr2, Oxsm, Pak1, Pald1, Palld, Palm, Parva, Pax9, Pbx1, Pbx2, Pbx3, Pcbp4, Pcdhgc3, Pcgf2, Pcif1, Pcm1, Pde4a,
Pde6d, Pdk2, Pdp1, Pdpr, Peg10, Pex11b, Pfkm, Pggt1b, Phc3, Phf19, Phf21a, Phlpp1, Phtf1, Pias3, Pik3c2b, Pik3c3, Pik3ip1, Pik3r2, Pink1, Pip5k1c, Plcb1, Plcb3, Plcd1, Plec, Plekha2,
Plekhg1, Plekhg4, Plekhg5, Plekhm3, Plscr3, Plscr4, Plxna3, Plxnb1, Plxnb2, Pnkd, Poc1b, Polr2a, Polr3gl, Pomt1, Pou2f1, Pou6f1, Ppip5k1, Ppl, Ppm1d, Ppp1r13b, Ppp1r9b, Ppp2r5a, Ppp2r5d, Ppp6r2, Ppp6r3,
Pptc7, Prdx2, Prelp, Prkacb, Prkra, Prr12, Prr14l, Prrc2b, Prrx1, Prrx2, Pskh1, Ptar1, Ptcd1, Ptch1, Ptgfr, Ptgfrn, Ptpn14, Ptprj, Ptprs, Pxn, R3hdm2, Rab11fip2, Rab11fip4, Rab13, Rab32,
Rab3d, Rab3il1, Rab5b, Rad54l2, Radil, Ralgds, Ranbp10, Rap1gap, Rap2b, Rara, Rassf3, Rbfox2, Rbl2, Rbms2, Rbms3, Rdm1, Rfx5, Rgma, Rgs12, Rhou, Ric1, Rin3, Rnd3, Rnf122, Rnf123,
Rnf135, Rnf144b, Rnf216, Rnft2, Rpap1, Rsf1, Rsph1, Rspo3, Rtl5, Rubcn, Rxra, S100a1, S100a10, S100pbp, Sall2, Samd14, Sbf1, Sbk1, Scaper, Scube3, Sdc3, Sdha, Sec14l1, Selenoo, Selenop,
Sema3f, Senp1, Senp7, Sephs1, Septin6, Septin9, Serhl, Sertad4, Sesn1, Sesn3, Setd1b, Setd7, Sfxn3, Sgsm2, Sh3bp5, Sh3d19, Sh3kbp1, Sh3pxd2a, Sh3pxd2b, Shc1, Shroom3, Sidt2, Sik2, Sik3, Sipa1l1,
Six4, Slc12a5, Slc1a2, Slc25a12, Slc44a2, Smad3, Smad5, Smarca2, Smarca4, Smarcc1, Smarcc2, Smarcd1, Smarcd2, Smg6, Smo, Smyd4, Sned1, Sntb2, Snx27, Socs3, Sorbs3, Sos2, Sox4, Spacdr, Spag5,
Spin1, Spon2, Sptan1, Srgap2, Srpx2, Ssbp2, Ssbp3, Ssc5d, Ssh1, Sspn, St3gal2, St3gal3, St8sia2, Stat5a, Stat5b, Stk3, Ston1, Sufu, Sybu, Sympk, Syne3, Syngap1, Synrg, Sytl1, Taf6,
Taok2, Tbc1d14, Tbc1d16, Tbc1d32, Tbc1d9b, Tbl1xr1, Tcaf1, Tcea3, Tceanc, Tcf12, Tcf3, Tcf7l1, Tctn2, Tead2, Tead3, Tef, Tent5a, Tent5b, Tep1, Tet1, Tet3, Tfap2a, Tfcp2, Tfdp2, Tgfbi,
Tgfbr3, Thap2, Thbs3, Thra, Thsd7a, Tiam2, Timp2, Tle3, Tle5, Tle6, Tln1, Tlr2, Tmem131l, Tmem164, Tmem44, Tmem63a, Tmem80, Tmem8b, Tmem94, Tmpo, Tnks, Tnrc18, Tnrc6b, Tnrc6c, Tns1,
Tns3, Tpm2, Trap1, Trib1, Trio, Trmt2b, Trps1, Tsc2, Tsc22d1, Tshz1, Tspan5, Ttc3, Ttc38, Ttc8, Ttf2, Ttyh2, Ttyh3, Tubgcp2, Tulp3, Tut4, Txnip, Ube2h, Ube3b, Ubr1, Ubr5,
Ubtd2, Ulk1, Unc119, Unc119b, Uqcc3, Usf3, Usp11, Usp21, Usp22, Usp25, Usp40, Vcam1, Vcan, Vdr, Vegfd, Vill, Vmac, Vps13c, Vps13d, Vps37c, Vps39, Vps72, Vps9d1, Vsig10, Vwa8,
Wasf1, Wasf2, Wdfy2, Wdr19, Wdr31, Wdtc1, Wipf2, Wnk1, Wnk4, Wrn, Ypel1, Zbtb12, Zbtb14, Zbtb22, Zbtb4, Zc3h4, Zc3h7b, Zc3hav1l, Zcchc24, Zdhhc2, Zer1, Zfand1, Zfhx2, Zfp41, Zfp90,
Zfpm2, Zfta, Zhx1, Zhx3, Zmym3, Zmym4, Zzef1
